Gene list: CONCANAVALIN A 596316 mouse GSE17184 sample 3367
Species: Mus musculus
Database: Enrichr library Drug Perturbations from GEO
Study: GSE17184
Set type: genes differentially expressed after treatment with a drug or compound
Resource: http://www.ncbi.nlm.nih.gov/geo/

Up-regulated or higher (233):
Comt, Susd6, G3bp2, Idi1, Slc17a2, Dnajb9, Col4a1, Clptm1l, Ifit1, Mbl2, H3f3b, Saa4, Rbm7, C3, Tapbp, Trp53inp1, Apol9b, Tpm4, Ikbke, Ifitm2, Itih4, Gbp3, Serpina3g, St6gal1, Psmb10,
Manf, Map1lc3b, Tmem176a, Selenok, Sqstm1, H2-T23, Tgtp1, Slc39a14, Psme1, Cyp2c70, Ptpn1, Plscr1, Irf1, Stap2, Fgg, Saa3, Nnmt, Wfdc21, Syvn1, Fndc3b, Psmb9, Krt18, Eif3d, Tmsb4x, Apon,
Ch25h, A2m, Apcs, Parp9, Cebpb, Slc41a2, Irgm1, Sult1a1, Ddx3x, Crp, Lysmd3, Sod2, Errfi1, Icam1, AI195470, Dap, Serpina3m, Rtp4, Ifitm3, Leap2, Zfp36l1, Tnfrsf1a, Serpina10, Iigp1, Clp1,
C2, Hmgcs1, Cd14, Ambp, Rhob, Rp9, Myd88, Irf8, Ppa1, Egfr, Cxcl11, Ifi47, Morf4l2, Socs3, Vtn, BC094435, Ccl9, AW112010, Pzp2, E430024C06RIK, Slc30a5, Abca1, Xbp1, Sec23b, Hpx,
1200016E24RIK, Il1r1, Arf4, Tifa, Dusp1, Gvin1, Uso1, Stat3, Wars1, Insig2, Hnf4a, Lpgat1, Orm1, GM3601, Actb, Mt2, Fabp5, Hp, Sat1, Ptpn2, Psma5, Serpine1, Irgm2, C4bp, Cxcl9,
Arhgef26, GM19420, Hsp90b1, Fgb, Ssr3, Tbrg1, Lbp, Apex1, Plac8, Eif4a1, Pnrc1, Ubb-ps, Ldha, Fga, Itih3, Hspa5, Gm13363, Cp, Bcl3, Mt1, 1200015M12Rik, Srp19, Lgals9, Mbl1, Fgl1,
Gbp10, H2-D1, Nmi, Usp18, Lrrc59, Apoa5, Saa2, Raph1, C1s1, Lrg1, Zfp36, Spp1, Nfkbia, Srgn, Orm2, Serpinf2, Sec24d, Pcbp1, Hamp, Tlr2, Snx10, H2-K1, Cxcl1, 3930401B19Rik, S100a9,
Prg4, Calhm6, Saa1, Mpeg1, Nherf1, Igfbp1, Igtp, Gbp2, Creld2, Ubd, Arl6ip5, Ly6a, Cpb2, Lcn2, Calr, Actg1, Serp1, Slc25a47, Pik3ap1, S100a8, Pnp, B2m, Serping1, Cxcl10, BC023105,
Pnp2, Ptp4a1, Xdh, Hsp90aa1, Gbp6, Eif6, Gbp7, Clic4, Sqle, Rela, Nars1, Glul, Gbp2b, Hspa8, Steap4, Tmem176b, Chmp4b, Serpina3n, Parp12, Psme2, Gjb2, Stat1, Clpx, Rnf213, Mup3,
Adam9, Gadd45g, Serpina7, Depdc7, Tgm2, Irf7, Fn1, Isg15

Down-regulated or lower (366):
Akr1a1, Bdh1, Gm16374, Atp5mk, Vdac1, Ugt2b5, Asl, Ces1c, Ppara, Gulo, Ugt1a10, Cyp2d26, Rnf125, Maob, C8g, Nat8f1, Ptgr3, Ugt2b1, Apoc4, Gsta2, Hagh, Hacl1, C8a, Ndrg2, Cyp2e1,
Acaa1b, Oat, Scd1, Haao, Gstm1, Gsta4, Gstt1, Pxmp2, Slc2a2, Keg1, Gpld1, Aldh3a2, Gabarapl1, Ugt2b34, LOC100503721, Fasn, Aadac, Elovl5, G6pc1, Dbp, Thrsp, Hsd3b5, Pah, Cfhr1, Abcd3,
Ces1d, Adh1, Creg1, Ndufa8, Slc25a5, Khk, Acss2, Dhtkd1, Cebpa, Aldob, Slco1a1, Slc40a1, Eno1b, Eef1a1, Tmem150a, Ugt2b36, Gsta3, Ugt2b35, Ppp1r3b, Tle5, Bkgd, Bhmt, Ddt, Itm2b, Hsd3b7,
Tpi1, Lactb2, Bhmt2, Sec14l2, MARC2, Got1, Hes6, Rgn, Gys2, Pck1, Sema4g, Bbox1, Ugt3a2, Tmbim6, Fabp1, Etnppl, Rarres1, Pcbd1, Akr1c12, Nrn1, Miga2, Cyp2a12, Pnpla7, Mthfd1, Chchd10,
Arg1, Gm4076, Apoc3, Ghr, Ephx1, Atp5f1d, Hsd3b3, Stard10, Amacr, Ca5a, Cdh2, Atp5pf, Adh5, Prdx6, Prodh, Klkb1, Tm7sf2, Aox3, Srebf1, Uox, Aqp9, Hgd, Abcb11, Tmt1a, Apoc2,
Arrdc3, Dnaja1, Inmt, Cyp8b1, Agmat, Tat, Dgat2, Nr1i3, Depp1, Pbld1, Atp5pd, Cyp2c29, Upp2, Ndufa13, Ndufv3, Reep6, Cmbl, Ahcy, Elovl2, Cers2, Fads2, Gjb1, Serpina1d, Nit2, Atp5f1a,
Hmgn1, Ftl1, Agmo, Oaz1, Cat, Ces2a, Bnip3, Cyb5b, Suox, Slc10a1, Acaa2, Hpd, Igfbp4, Tmt1b, Pgrmc1, Hmgn2-ps1, Acly, Pecr, Suclg1, Cyp3a11, Sc5d, Ca3, Akr1c6, Amy1, Ppm1k,
Rdh7, Mtarc1, Slc38a4, Sephs2, Ndfip1, Rbp4, Fmo5, Apoa1, Mug1, Cyp2f2, Mrpl12, Gpam, Fads1, Serpind1, Slc25a15, Hadh, Gstp1, Phyh, Cyp4v3, Pygl, Azgp1, Adipor2, Higd1c, F5, Por,
Ces1f, Msrb1, Mug3-ps, Serpinc1, Nudt7, Gstz1, Proc, Slc38a3, Slc25a13, Ahsg, Aqp8, Urah, Cyb5a, Pon1, Ass1, Aldh8a1, Ttc39c, Psen2, Cyp2a5, Pank1, Slc46a3, Apom, Ppia, Slc22a1, Cyc1,
Hsd3b6, Cth, Ak2, 0610005C13Rik, Mmd, Pdhb, Cpn2, Cyp7a1, Sar1b, Hmgcs2, Alad, Vkorc1, Tlcd2, Tmprss6, Sdhb, Cisd1, Ftcd, Ehhadh, Slc25a1, Cyb5r3, Chac2, Cyp4f15, Lipa, Gclc, Hsd11b1,
Sord, Adh4, Serpina1a, Pcyt2, Acad11, Ttc36, Glyat, Cyp2c50, Cideb, Itih2, Cyp4a12a, Angptl3, Ugp2, Gpt, Ugt2a3, Acsl5, Gclm, Ndufb9, Fbp1, Etnk2, Slc25a22, Aldh9a1, Creb3l3, Hal, Tsc22d1,
Abcg5, Cyp3a25, Selenbp1, Serpina1b, Hgfac, Mttp, Lpcat3, Mup10, Gpx4, Fdx1, Hrg, Ftl2-ps, Aldh1a7, Slc22a30, Ebp, Fam47e, Nipsnap1, Akr7a5, Lect2, G0s2, Otc, Ces3b, Cyp4f14, Pde3b, Hpgd,
Me1, Cyp1a2, Gls2, Dcaf11, Slc27a2, Abhd14b, Atp5pb, Tuba4a, Etfb, Fah, Klf15, C9, Igf1, Idh1, Cyp2d9, Sult2a8, Hsd17b4, Cyp2d10, Ptms, Acbd5, Abca8a, Slc47a1, Acsl1, Akr1c14, Slco1b2,
Aldh1a1, Oaf, Afm, Rdh9, Gm10268, Slc37a4, Tdo2, Ndufb10, F13b, Mat1a, Qdpr, Sardh, Cyp2c54, Sgk2, Slc27a5, Tst, Serpinf1, Inhca, Pipox, Gnmt, Enpep, Shmt1, Glrx5, C1qbp, Vamp8,
Agxt, Aox1, Ephx2, Gcsh, Col18a1, Slc29a1, Evi5, Fmo1, Aldh4a1, Tecr, LOC100048884, Gapdh, Glud1, Cox6b1, Upb1, Cps1
